Gene list: methoxamine-4972
Species: Homo sapiens
Database: Harmonizome dataset CMAP Signatures of Differentially Expressed Genes for Small Molecules
Set type: small molecule perturbation
Association: gene-small molecule associations by differential expression of gene following small molecule perturbation
Measurement: gene expression by microarray

Increased expression (98):
TENT5C LSM5 HPS1 CLBA1 GLIPR1 GAS7 CALCR GPM6B PARD3 POMT2 SRCAP RARG ZBTB43 CUL9 IFIT1 PGR NXPH3 TLR5 WIPF1 NLE1 THAP3 ZER1 CLUHP3 CDHR2 GPR137
AK1 THOC5 AHI1 VPS37A PCDHGB5 ATP11A GM2A CDK5R1 USP19 TRIM36 SEMA3B MAFF CEP135 RPL10L PHF3 ICAM1 FGFR1 APBA2 GPER1 PIP5K1A PCNX1 CASKIN2 NDUFS8 RGS12 TP53I11
RBM5 NFKB2 SOD2 FSTL3 DNAJB12 HOMER3 UBOX5 ARHGAP44 PAX5 HPN PDGFA SLC24A3 ASPH RALGPS2 ATP2B4 EGR3 LSS FZR1 CCDC85C ENDOD1 SUN1 GRK5 SLC16A4 KMT2A BMP4
DSN1 PDZK1 NXPE3 RETREG1 ZC3H7B ZNF492 RPLP2 TXNL4A PLCG1 EFR3B RIOK3 GSTA4 PCYT1A CXCR4 RPS6KA2 SEMA3F TMEM63A RAD54L2 INO80B SGK1 TEP1 PLEKHM2 LINC00339

Decreased expression (96):
A1CF, ACBD4, AGMAT, ALG12, ALPK1, ANKZF1, ASIC3, ATP10D, BAHCC1, BAK1, BATF, BCL2A1, BLNK, C19orf73, CCDC9, CCNK, CDKL3, CHAC1, CLDN1, CLEC4E, CLSTN2, CNGB3, CPTP, CRIP1, CYP17A1,
CYP4F11, DAPP1, DYSF, EFHD1, EHMT1, FARP2, FBXL2, FBXL6, FBXO22, FGD1, FHIP2B, FSCN3, GPR157, HAMP, HCAR3, HOXA4, HOXC13, HSPA1L, IFI27, IL1B, IL22, INO80D, IRF2BP1, ITGA10, KDM5C,
KLF2, KLRG1, LTC4S, LZTS3, MCTP1, MEFV, MRM1, MRPL41, MYF5, NDE1, NPIPB15, NT5E, OR7E156P, PAFAH1B2, PLD3, PLPPR1, PORCN, RAB3IL1, RLN1, RNF43, RPAP1, S100A4, SETD1A, SGCG, SIX1,
SLC38A12, SLIT2, SPINK5, SREK1IP1, STK16, TAF15, TMEM212, TUBA3C, TUBA3D, UBQLN4, USP27X, VLDLR, VPS9D1, WDR91, YJU2B, ZBTB48, ZNF16, ZNF276, ZNF428, ZNF862, ZSWIM1
